Gene set: GSE139966_4_v_2_figla_mouse
Species: Mus musculus (genes given as human orthologs)
Database: Harmonizome dataset RummaGEO Gene Perturbation Signatures
Description: figla e18.5 control strain b6d2f1 inbred age embryonic day 18.5 /variation figla+/ ovary vs figla e18.5 ko strain b6d2f1 inbred age embryonic day 18.5 /variation / ovary (RummaGEO, )
Study: GSE139966
Link: https://rummageo.com/term-search?q=GSE139966
Set type: gene perturbation
Association: gene-gene perturbation associations by differential expression of genes across RNA-seq samples from NCBI GEO
Measurement: gene expression by RNA-seq

Increased expression (329):
ZNF628, CELSR1, RBM4, PLEC, EPHB2, TNS1, RNASE12, PIP4K2B, CHST3, SBF1, PFAS, TENM3, COL1A2, KCTD12, IRAG1, NTRK3, GPR107, LRP1, SPTBN1, ATP13A2, GLI2, ARHGAP33, NGFR, KDM5C, HEATR5A,
FLT4, SLC38A12, IRGQ, CNTROB, DTX4, GPR161, CANT1, XKR5, INF2, WSCD2, COL1A1, KMT2B, NPTXR, SLC27A4, ZNF687, RBM33, AAK1, BMF, TBC1D2B, MGAT3, PITPNM3, LRFN3, CIMAP3, TNPO2, CXCL12,
PCNX3, CEMIP2, LTBP4, ADCY9, FOXK1, ADGRL3, TRIL, PNMA8B, STON1, PDZD8, PLXND1, FBLN2, SEMA3G, ZNF512B, ZNF609, IGLON5, NTN3, AHNAK2, KISS1, EMILIN3, GALNT2, HSPA12B, ANTXR1, LLGL1, EMILIN1,
STX1B, MYO9B, NFATC3, SLC9A5, SDK2, PRRC2B, TMEM8B, SNX27, MLEC, CDS2, ATXN1L, SOX12, PCDH1, TNK2, PKD1, TBC1D13, ZC3H4, ZFHX4, KIAA1671, GPR153, NFIX, RTL6, TMEM121B, KMT2D, DNPEP,
WDR6, SACK1C, FBXO10, PIANP, CRTC1, KDM3B, CSPG4, CELSR2, ADGRA2, ZNF652, COL15A1, ANKRD52, FOXM1, STAB1, CD248, MTCL2, MRC2, SYMPK, EFNB3, STARD8, DNM1, CTIF, CAND2, ARHGEF40, ADCYAP1R1,
GAS1, PPP6R1, NYNRIN, KIRREL1, FGD5, CHST15, PLEKHG3, NCOR2, SFRP1, EEIG2, NCLN, BTBD2, PAPLN, ARID1B, AFF1, ZNF382, FAT4, C14orf132, MON1B, CHPF2, CUL7, ADAMTS14, ANAPC2, COL16A1, NOTCH2,
SHANK3, MYO18A, SLIT3, CDON, TNRC6B, FBXW8, HSD11B2, SMOC2, FLNA, ZNF704, BICRA, MMP14, COL6A3, TTC28, FGF2, TPCN1, TMEM94, CD3D, AGTRAP, RGMA, CD93, THSD4, PPM1F, MFSD12, MN1,
SDC3, TNRC6C, ARHGAP35, NID2, ARMC5, GNA12, ROR2, HOXB3, PHF19, COL8A2, ATP6V0D1, GLI1, KCNG3, AMOTL1, CEP170B, USP54, TMPPE, RARG, INPP4A, SLC9A1, KIF1A, FAM120A, ARID1A, CLN6, PLXNB2,
TAOK2, LRRN2, TNFRSF13C, PRRG3, PRRT2, PITPNM2, SSC5D, MORN1, MEGF6, ZSCAN20, NEO1, HEG1, KCTD17, RASSF2, LARGE1, CALHM2, RHOBTB1, SETBP1, AP3S2, CD200R1, ARHGEF12, ZNF316, PIGT, ASXL3, IQSEC1,
CUX1, LRRC61, DGCR2, WNK1, MVB12B, SETD1B, MECP2, PACS2, ARSI, KCNB1, TMEM151B, TIE1, ZNF526, TET3, DACT3, FZD2, CLSTN1, TMEM121, RAB11FIP5, PCDH7, MAP1A, LRP6, CARM1, RIN3, RAPGEF1,
ARF3, DAB2IP, ZNF319, ADAMTS2, MEGF8, VASH1, WDFY3, DPYSL2, NEURL1B, WFIKKN2, NFIC, EIF4EBP2, ZNF710, TROAP, BRAT1, ZNF853, SPNS2, ELFN2, TBC1D16, PALM2AKAP2, MRTFB, EXTL3, SH3PXD2A, H6PD, COL13A1,
ANKRD17, LRP5, ADIPOR2, NR2F2, RGP1, TSPAN9, PXDN, NEURL1, SGSH, NEK9, HMBOX1, GALNT16, NOTCH4, PDE3A, KIF26A, PCDHGC3, SEC14L1, SVEP1, COL5A1, C19orf47, STOX2, CACNA1G, PFKFB2, NOTCH3, PTGFRN,
NRP2, SDK1, WASF2, TRIM44, FASN, SH3PXD2B, TNS3, HCFC1, KIF21B, MLLT1, ZNRF3, RHOBTB2, NDST1, AGAP2, ASPNAT, ZC3H7B, ITPKB, SALL2, EPHA3, SULF2, PTPRF, DCHS1, DYRK1B, HSPG2, LTBP1,
ITPR3, PPP1R26, CREB3L2, ZNF608

Decreased expression (476):
AASDHPPT, ABI1, ACOD1, ACSL3, ACTA2, ACTG1, AK7, AKAP9, AKIRIN1, ALDH1L2, ANKRD12, AP3M1, AP3S1, APPBP2, ARF4, ARFIP1, ARHGAP18, ARID4B, ARL5B, ARPC2, ASIP, ATG4C, ATL2, ATP5MG, ATXN7L3B,
B3GNT6, BCAS2, BCCIP, BCL10, BHLHA15, BHLHE40, BICDL2, BIRC2, BLOC1S2, BMAL1, BRIP1, BSX, BTF3, BTG3, BUD31, C16orf78, C1orf35, C1orf52, C3orf49, CACYBP, CALM1, CBX3, CCAR1, CCDC126, CCDC43,
CCDC59, CCL2, CCL20, CCN1, CCN2, CCNL1, CD14, CD164, CD2AP, CDC42, CEP95, CGGBP1, CHCHD7, CHMP1B, CHORDC1, CIBAR1, CLK4, CNBP, COQ10B, COX6C, COX7A2L, CRYZ, CSF1, CSGALNACT2, CSNK1A1,
CSRNP1, CTDSPL2, CTPS1, CUL1, CWC25, CWF19L2, CWH43, CYP51A1, DDX39B, DDX3X, DDX47, DDX5, DDX50, DDX52, DIMT1, DLD, DNAJA1, DNAJB1, DNAJB9, DNAJC3, DNAJC8, DPPA2, DSTN, DUSP6, DYNC1I2,
EEF1A1, EEF1D, EEF1G, EGR1, EGR2, EGR3, EGR4, EID1, EIF2A, EIF2S2, EIF3A, EIF3E, EIF3J, EIF3K, EIF4B, EIF4E, EIF5B, ELAVL1, ELOC, EMC2, ENY2, EPHA2, ERGIC2, ESF1, ETF1,
ETV5, EXOC5, FABP4, FAM133B, FAS, FCHO2, FERMT2, FHL2, FILIP1L, FKBP3, FNBP4, FNIP1, FOS, FOXS1, FRMD4B, FYTTD1, G3BP1, GADD45B, GALNT1, GARIN4, GFPT2, GLA, GNL2, GNL3, GOLPH3,
GTF2A2, GULP1, GZMB, H3-3B, HACD3, HCAR2, HDIP1, HDLBP, HEY1, HINT1, HIVEP2, HMGCR, HMGCS1, HMGN1, HMGN2, HNRNPA1, HNRNPC, HNRNPK, HOMER1, HS3ST1, HSBP1, HSP90AA1, HSP90AB1, HSP90B1, HSPA1A,
HSPA5, HSPA8, HSPB1, HSPB8, HSPD1, HSPE1, HSPH1, ICAM1, ID2, ID4, IER2, IFRD1, IFT20, IFT74, IL10, IL1RN, IL33, IL6, ILF2, ING3, INPP5A, INTS13, IRF1, JAK1, JUN,
KATNBL1, KIF5B, KIN, KLF10, KLF6, KMT5B, KRT19, LARP7, LIPG, LRCH2, LUC7L, LZTFL1, MAEA, MAFF, MAK16, MALT1, MANF, MAP2K4, MAP3K2, MAP3K8, MAPRE1, MARCHF7, MATN4, MATR3, MDM2,
MICAL2, MICU3, MMAA, MOB4, MORC3, MORF4L2, MOSPD2, MRO, MRPS6, MSMO1, MTDH, MTFR1L, MTIF2, MYC, MYO1B, MZT1, NAA15, NAA20, NACA, NBN, NDUFAF2, NEMF, NFE2L2, NFKBIA, NFKBIE,
NFKBIZ, NKX2-3, NOAZFP, NOL7, NOP56, NOP58, NPM1, NPPC, NR1D2, NR4A3, NSA2, NT5C3A, NUDCD2, NUP98, OR12D3, ORC4, PAIP1, PAIP2, PCMTD1, PCNP, PDCL, PDE12, PDE4B, PDIA3, PDIA6,
PDK4, PDPN, PECAM1, PFDN5, PGGT1B, PIGQ, PKN1, PLAU, PLCB4, PLK3, PLS3, POLR2G, PPID, PPP1R2, PPP4R2, PRKAR1A, PRP4K, PRPF39, PSMA3, PSMC6, PSME1, PSPH, PTGS2, PTH2R, PTMA,
PUS7, PXDC1, RAB11A, RAB11B, RAB2A, RAP1B, RASGEF1A, RBM25, RBM28, RBM3, RBM39, RBM7, RBPJL, RDH10, REL, RELB, RERG, RHOJ, RIPK2, RNF2, RP9, RPL10, RPL12, RPL13, RPL13A,
RPL14, RPL17, RPL21, RPL22L1, RPL23, RPL23A, RPL24, RPL26, RPL28, RPL31, RPL32, RPL35, RPL35A, RPL36A, RPL39, RPL4, RPL5, RPL6, RPL7, RPL9, RPS10, RPS11, RPS13, RPS20, RPS24,
RPS25, RPS26, RPS27A, RPS29, RPS4X, RPS6, RPS6KB1, RPS7, RPS8, RPS9, RRAGA, RSF1, RSL1D1, RSRC2, RTF1, RWDD3, SACM1L, SAR1A, SEC11A, SEC62, SELE, SELENOW, SEPTIN7, SERBP1, SERPINE1,
SGK1, SLC38A2, SLC5A3, SLC71A1, SLF2, SLTM, SMARCA1, SMC6, SMIM10L1, SMIM30, SMIM7, SMNDC1, SNAP23, SNRPB2, SNRPD1, SNX5, SPATA32, SPRY4, SPTY2D1, SREK1IP1, SRFBP1, SRSF2, SRSF3, SRSF7, SSB,
SSR3, ST13, STAU1, STC1, STK26, STX12, SUMO1, SWT1, SYAP1, SYF2, TAF11, TAF1D, TAS1R2, TCEAL8, TCEAL9, TCERG1, TCHH, TENT5B, TFB2M, TFG, THG1L, THOC1, THOC2, TIPARP, TIPRL,
TM2D1, TMA7, TMEM184C, TMEM263, TMEM41B, TMEM59, TMEM87A, TMOD3, TMSB4X, TNFAIP3, TNFSF15, TNIP1, TOP1, TPM1, TPM3, TPP2, TRA2B, TRIB1, TRMT10C, TUSC3, U2AF1, U2SURP, UAP1, UBALD1, UBE2K,
UBXN4, USO1, USP53, USPL1, UTP11, VAPA, VCAM1, VCL, VDAC2, VGF, VIM, VPS4B, WTAP, YTHDC1, YTHDF3, YWHAQ, ZBTB11, ZBTB2, ZBTB35, ZC3H15, ZC3H7A, ZFP36, ZNF326, ZNF622, ZNF654,
ZNF706
